Organism: Homo sapiens
Source: Enrichr library LINCS L1000 Chem Pert
Set type: genes differentially expressed after treatment with a drug or compound
Resource: https://clue.io/

Up-regulated or higher (125):
- ATP2C1 (ATPase secretory pathway Ca2+ transporting 1)
- PLS3 (plastin 3)
- LIMK2 (LIM domain kinase 2)
- PLXNB1 (plexin B1)
- ACTR5 (actin related protein 5)
- CPNE6 (copine 6)
- GAPDH (glyceraldehyde-3-phosphate dehydrogenase)
- TANK (TRAF family member associated NFKB activator)
- PODNL1 (podocan like 1)
- HOXA11 (homeobox A11)
- PRY (PTPN13 like Y-linked)
- CTRL (chymotrypsin like)
- RAD50 (RAD50 double strand break repair protein)
- RFX5 (regulatory factor X5)
- NRXN3 (neurexin 3)
- AHNAK (AHNAK nucleoprotein)
- GPRASP3 (G protein-coupled receptor associated sorting protein family member 3)
- HCRT (hypocretin neuropeptide precursor)
- NABP1 (nucleic acid binding protein 1)
- PPP1R7 (protein phosphatase 1 regulatory subunit 7)
- BBS4 (Bardet-Biedl syndrome 4)
- HSPG2 (heparan sulfate proteoglycan 2)
- IFNA2 (interferon alpha 2)
- NPAS2 (neuronal PAS domain protein 2)
- ACTL6B (actin like 6B)
- CYP3A43 (cytochrome P450 family 3 subfamily A member 43)
- SRC (SRC proto-oncogene, non-receptor tyrosine kinase)
- SPPL2B (signal peptide peptidase like 2B)
- ASXL2 (ASXL transcriptional regulator 2)
- TGM2 (transglutaminase 2)
- SRGN (serglycin)
- PPP4C (protein phosphatase 4 catalytic subunit)
- CCNC (cyclin C)
- RPL18 (ribosomal protein L18)
- PLP1 (proteolipid protein 1)
- SOD2 (superoxide dismutase 2)
- SPINK2 (serine peptidase inhibitor Kazal type 2)
- PTBP2 (polypyrimidine tract binding protein 2)
- PRDM2 (PR/SET domain 2)
- ENTPD6 (ectonucleoside triphosphate diphosphohydrolase 6)
- TMEM131L (transmembrane 131 like)
- CD86 (CD86 molecule)
- DSTNP2 (DSTN pseudogene 2)
- RPL31 (ribosomal protein L31)
- SLC25A46 (solute carrier family 25 member 46)
- PTMA (prothymosin alpha)
- SLC30A10 (solute carrier family 30 member 10)
- TAF6 (TATA-box binding protein associated factor 6)
- ACVRL1 (activin A receptor like type 1)
- NRG1 (neuregulin 1)
- HTATSF1 (HIV-1 Tat specific factor 1)
- SIGLEC8 (sialic acid binding Ig like lectin 8)
- DNAI2 (dynein axonemal intermediate chain 2)
- RHOV (ras homolog family member V)
- PLSCR2 (phospholipid scramblase 2)
- CEACAM21 (CEA cell adhesion molecule 21)
- SLC29A1 (solute carrier family 29 member 1 (Augustine blood group))
- ITGA2B (integrin subunit alpha 2b)
- PLSCR3 (phospholipid scramblase 3)
- SQLE (squalene epoxidase)
- POLR3F (RNA polymerase III subunit F)
- ABI2 (abl interactor 2)
- KAT7 (lysine acetyltransferase 7)
- GNAS (GNAS complex locus)
- PKLR (pyruvate kinase L/R)
- DDX60 (DExD/H-box helicase 60)
- CIAO3 (cytosolic iron-sulfur assembly component 3)
- CHML (CHM like Rab escort protein)
- ITFG2 (integrin alpha FG-GAP repeat containing 2)
- AURKA (aurora kinase A)
- KHDRBS3 (KH RNA binding domain containing, signal transduction associated 3)
- NTRK3 (neurotrophic receptor tyrosine kinase 3)
- PAPPA2 (pappalysin 2)
- PLSCR4 (phospholipid scramblase 4)
- ARHGAP33 (Rho GTPase activating protein 33)
- AQP1 (aquaporin 1 (Colton blood group))
- PPP1CA (protein phosphatase 1 catalytic subunit alpha)
- SNAPC3 (small nuclear RNA activating complex polypeptide 3)
- SLC22A1 (solute carrier family 22 member 1)
- CD6 (CD6 molecule)
- CHMP6 (charged multivesicular body protein 6)
- GTF3C2 (general transcription factor IIIC subunit 2)
- FBLN2 (fibulin 2)
- COX6A1 (cytochrome c oxidase subunit 6A1)
- RPA1 (replication protein A1)
- LIG3 (DNA ligase 3)
- ATP6V0A2 (ATPase H+ transporting V0 subunit a2)
- EDN1 (endothelin 1)
- EIF2S1 (eukaryotic translation initiation factor 2 subunit alpha)
- VCL (vinculin)
- ERBB3 (erb-b2 receptor tyrosine kinase 3)
- SLC38A7 (solute carrier family 38 member 7)
- ANKRD36BP2 (ankyrin repeat domain 36B pseudogene 2)
- SLC3A2 (solute carrier family 3 member 2)
- DPT (dermatopontin)
- SSTR3 (somatostatin receptor 3)
- BBIP1 (BBSome interacting protein 1)
- SIKE1 (suppressor of IKBKE 1)
- NR4A2 (nuclear receptor subfamily 4 group A member 2)
- EN1 (engrailed homeobox 1)
- APOOL (apolipoprotein O like)
- POP5 (POP5 ribonuclease P/MRP subunit)
- NUMA1 (nuclear mitotic apparatus protein 1)
- ATP2B2 (ATPase plasma membrane Ca2+ transporting 2)
- RFX1 (regulatory factor X1)
- DTNB (dystrobrevin beta)
- NQO2 (N-ribosyldihydronicotinamide:quinone dehydrogenase 2)
- PODXL (podocalyxin like)
- ARHGAP35 (Rho GTPase activating protein 35)
- FKBP1A (FKBP prolyl isomerase 1A)
- NR0B1 (nuclear receptor subfamily 0 group B member 1)
- ERC2 (ELKS/RAB6-interacting/CAST family member 2)
- CLDN11 (claudin 11)
- RFPL2 (ret finger protein like 2)
- CAPZA2 (capping actin protein of muscle Z-line subunit alpha 2)
- SYK (spleen associated tyrosine kinase)
- HAVCR1 (hepatitis A virus cellular receptor 1)
- PLXDC1 (plexin domain containing 1)
- LIMCH1 (LIM and calponin homology domains 1)
- GPR22 (G protein-coupled receptor 22)
- PLXNA1 (plexin A1)
- MAU2 (MAU2 sister chromatid cohesion factor)
- ATP6V0C (ATPase H+ transporting V0 subunit c)
- SPICE1 (spindle and centriole associated protein 1)
- BAD (BCL2 associated agonist of cell death)

Down-regulated or lower (124):
- AGRN (agrin)
- ALDH7A1 (aldehyde dehydrogenase 7 family member A1)
- ANKRD12 (ankyrin repeat domain 12)
- APMAP (adipocyte plasma membrane associated protein)
- APOC4 (apolipoprotein C4)
- AQP5 (aquaporin 5)
- ARHGAP11A (Rho GTPase activating protein 11A)
- ARMH3 (armadillo like helical domain containing 3)
- ARNT2 (aryl hydrocarbon receptor nuclear translocator 2)
- ARTN (artemin)
- ASGR1 (asialoglycoprotein receptor 1)
- ATF5 (activating transcription factor 5)
- ATP2A2 (ATPase sarcoplasmic/endoplasmic reticulum Ca2+ transporting 2)
- ATP6V0A2 (ATPase H+ transporting V0 subunit a2)
- ATP6V0E1 (ATPase H+ transporting V0 subunit e1)
- ATP6V1F (ATPase H+ transporting V1 subunit F)
- ATP7A (ATPase copper transporting alpha)
- BBLN (bublin coiled coil protein)
- BNC2 (basonuclin zinc finger protein 2)
- BUB1 (BUB1 mitotic checkpoint serine/threonine kinase)
- C6 (complement C6)
- CACYBP (calcyclin binding protein)
- CALM1 (calmodulin 1)
- CANT1 (calcium activated nucleotidase 1)
- CASKIN2 (CASK interacting protein 2)
- CASQ2 (calsequestrin 2)
- CBLL1 (Cbl proto-oncogene like 1)
- CCDC33 (coiled-coil domain containing 33)
- CCDC40 (coiled-coil domain 40 molecular ruler complex subunit)
- CCDC88A (coiled-coil and HOOK domain protein 88A)
- CCHCR1 (coiled-coil alpha-helical rod protein 1)
- CCL18 (C-C motif chemokine ligand 18)
- CCL27 (C-C motif chemokine ligand 27)
- CCL4 (C-C motif chemokine ligand 4)
- CCL5 (C-C motif chemokine ligand 5)
- CD24 (CD24 molecule)
- CD81 (CD81 molecule)
- CDC14B (cell division cycle 14B)
- CETN2 (centrin 2)
- CLDN14 (claudin 14)
- CLDN18 (claudin 18)
- CLEC5A (C-type lectin domain containing 5A)
- CLN3 (CLN3 lysosomal/endosomal transmembrane protein, battenin)
- CLUL1 (clusterin like 1)
- COASY (Coenzyme A synthase)
- CRK (CRK proto-oncogene, adaptor protein)
- CRY2 (cryptochrome circadian regulator 2)
- CSTF1 (cleavage stimulation factor subunit 1)
- CYP4B1 (cytochrome P450 family 4 subfamily B member 1)
- DAAM2 (dishevelled associated activator of morphogenesis 2)
- DCP1A (decapping mRNA 1A)
- DCPS (decapping enzyme, scavenger)
- DDR2 (discoidin domain receptor tyrosine kinase 2)
- DNASE2 (deoxyribonuclease 2, lysosomal)
- DPY19L2P2 (DPY19L2 pseudogene 2)
- DRD1 (dopamine receptor D1)
- DUSP4 (dual specificity phosphatase 4)
- EFNB3 (ephrin B3)
- EHMT1 (euchromatic histone lysine methyltransferase 1)
- EMC9 (ER membrane protein complex subunit 9)
- ENPP1 (ectonucleotide pyrophosphatase/phosphodiesterase 1)
- EP300 (EP300 lysine acetyltransferase)
- EPRS1 (glutamyl-prolyl-tRNA synthetase 1)
- ERGIC3 (ERGIC and golgi 3)
- EVA1B (eva-1 homolog B)
- EXTL1 (exostosin like glycosyltransferase 1)
- FAM184A (family with sequence similarity 184 member A)
- FAM53B (family with sequence similarity 53 member B)
- FEZ2 (fasciculation and elongation protein zeta 2)
- FLAD1 (flavin adenine dinucleotide synthetase 1)
- FZD7 (frizzled class receptor 7)
- GART (phosphoribosylglycinamide formyltransferase, phosphoribosylglycinamide synthetase, phosphoribosylaminoimidazole synthetase)
- GATA3 (GATA binding protein 3)
- GFAP (glial fibrillary acidic protein)
- GFI1 (growth factor independent 1 transcriptional repressor)
- GJB5 (gap junction protein beta 5)
- GNG5 (G protein subunit gamma 5)
- GPR137B (G protein-coupled receptor 137B)
- GRN (granulin precursor)
- GUSB (glucuronidase beta)
- GUSBP11 (GUSB pseudogene 11)
- H3C11 (H3 clustered histone 11)
- HLA-DRA (major histocompatibility complex, class II, DR alpha)
- HOXA10 (homeobox A10)
- IDH3A (isocitrate dehydrogenase (NAD(+)) 3 catalytic subunit alpha)
- IFT122 (intraflagellar transport 122)
- IL17RC (interleukin 17 receptor C)
- KCND3 (potassium voltage-gated channel subfamily D member 3)
- KIR3DL3 (killer cell immunoglobulin like receptor, three Ig domains and long cytoplasmic tail 3)
- LEPR (leptin receptor)
- LIMS1 (LIM zinc finger domain containing 1)
- LOC644450
- LRRC41 (leucine rich repeat containing 41)
- MACROH2A2 (macroH2A.2 histone)
- METTL4 (methyltransferase 4, N6-adenosine)
- NOC2L (NOC2 like nucleolar associated transcriptional repressor)
- NR2F6 (nuclear receptor subfamily 2 group F member 6)
- NR4A3 (nuclear receptor subfamily 4 group A member 3)
- NRCAM (neuronal cell adhesion molecule)
- NUCB2 (nucleobindin 2)
- P2RY2 (purinergic receptor P2Y2)
- PIK3C2B (phosphatidylinositol-4-phosphate 3-kinase catalytic subunit type 2 beta)
- PIN1 (peptidylprolyl cis/trans isomerase, NIMA-interacting 1)
- PLS1 (plastin 1)
- PLSCR1 (phospholipid scramblase 1)
- PMM2 (phosphomannomutase 2)
- PRKACA (protein kinase cAMP-activated catalytic subunit alpha)
- RAI14 (retinoic acid induced 14)
- RASA1 (RAS p21 protein activator 1)
- RBCK1 (RANBP2-type and C3HC4-type zinc finger containing 1)
- RNH1 (ribonuclease/angiogenin inhibitor 1)
- RPAP1 (RNA polymerase II associated protein 1)
- RPL39L (ribosomal protein L39 like)
- RRN3 (RNA polymerase I transcription factor RRN3)
- RRP8 (ribosomal RNA processing 8)
- SMNDC1 (survival motor neuron domain containing 1)
- TADA3 (transcriptional adaptor 3)
- TEF (TEF transcription factor, PAR bZIP family member)
- TMEM230 (transmembrane protein 230)
- TMEM231 (transmembrane protein 231)
- TRMO (tRNA methyltransferase O)
- USP14 (ubiquitin specific peptidase 14)
- WIPI1 (WD repeat domain, phosphoinositide interacting 1)
- ZDHHC6 (zDHHC palmitoyltransferase 6)

Gene list: CPC018 PHH 24H-cymarin-10.0
